Organism: Homo sapiens
Source: Enrichr library LINCS L1000 Chem Pert
Set type: genes differentially expressed after treatment with a drug or compound
Resource: https://clue.io/

Up-regulated or higher (39):
ADCK2, ADGRG1, AGL, AMPH, ARHGAP19, ARHGAP22, BIN3-IT1, C6orf62, CALCRL, CD40, CEP135, CMAS, COCH, CPNE6, CREBBP, DDB2, DDX19A, DHRS2, DNAJC16, DRD1, EDNRB, EPHA3, ERG28, FN1, GAL,
GINS3, GREM2, HESX1, ICAM3, IGHM, IL6ST, ITFG2, ITIH4, KCNH4, KDELR2, NR3C1, PKIG, RMC1, SDHB

Down-regulated or lower (65):
- AAK1 (AP2 associated kinase 1)
- ACTG1 (actin gamma 1)
- ALDH9A1 (aldehyde dehydrogenase 9 family member A1)
- ALDOA (aldolase, fructose-bisphosphate A)
- ANK2 (ankyrin 2)
- ANKRA2 (ankyrin repeat family A member 2)
- ANO10 (anoctamin 10)
- ANXA11 (annexin A11)
- APMAP (adipocyte plasma membrane associated protein)
- ARHGEF3 (Rho guanine nucleotide exchange factor 3)
- B9D2 (B9 domain containing 2)
- BCL7A (BAF chromatin remodeling complex subunit BCL7A)
- BEX4 (brain expressed X-linked 4)
- CA4 (carbonic anhydrase 4)
- CACNG5 (calcium voltage-gated channel auxiliary subunit gamma 5)
- CARMIL1 (capping protein regulator and myosin 1 linker 1)
- CCL18 (C-C motif chemokine ligand 18)
- CCL5 (C-C motif chemokine ligand 5)
- CEP72 (centrosomal protein 72)
- CLEC1B (C-type lectin domain family 1 member B)
- CNOT8 (CCR4-NOT transcription complex subunit 8)
- COPE (coat protein complex I subunit epsilon)
- COTL1 (coactosin like F-actin binding protein 1)
- CRIM1 (cysteine rich transmembrane BMP regulator 1)
- DDIT4 (DNA damage inducible transcript 4)
- DDR2 (discoidin domain receptor tyrosine kinase 2)
- DHRS7 (dehydrogenase/reductase 7)
- DHRS9 (dehydrogenase/reductase 9)
- DIDO1 (death inducer-obliterator 1)
- DKK3 (dickkopf Wnt signaling pathway inhibitor 3)
- DNTTIP2 (deoxynucleotidyltransferase terminal interacting protein 2)
- DTX2 (deltex E3 ubiquitin ligase 2)
- EDDM3B (epididymal protein 3B)
- EFCAB11 (EF-hand calcium binding domain 11)
- EHMT1 (euchromatic histone lysine methyltransferase 1)
- EIF2B3 (eukaryotic translation initiation factor 2B subunit gamma)
- EIF4B (eukaryotic translation initiation factor 4B)
- ENPP1 (ectonucleotide pyrophosphatase/phosphodiesterase 1)
- FAM149B1 (family with sequence similarity 149 member B1)
- GNA11 (G protein subunit alpha 11)
- GP2 (glycoprotein 2)
- HBB (hemoglobin subunit beta)
- HCN2 (hyperpolarization activated cyclic nucleotide gated potassium and sodium channel 2)
- HDAC6 (histone deacetylase 6)
- HEY1 (hes related family bHLH transcription factor with YRPW motif 1)
- HLF (HLF transcription factor, PAR bZIP family member)
- ID4 (inhibitor of DNA binding 4)
- IL22RA1 (interleukin 22 receptor subunit alpha 1)
- JPT2 (Jupiter microtubule associated homolog 2)
- KIF5C (kinesin family member 5C)
- NMT1 (N-myristoyltransferase 1)
- NOX4 (NADPH oxidase 4)
- PGRMC1 (progesterone receptor membrane component 1)
- PRKAR1B (protein kinase cAMP-dependent type I regulatory subunit beta)
- PSMD10 (proteasome 26S subunit, non-ATPase 10)
- REEP5 (receptor accessory protein 5)
- SH3BP5 (SH3 domain binding protein 5)
- SLC2A6 (solute carrier family 2 member 6)
- SLC5A6 (solute carrier family 5 member 6)
- SNHG32 (small nucleolar RNA host gene 32)
- SPAG7 (sperm associated antigen 7)
- STX1A (syntaxin 1A)
- URI1 (URI1 prefoldin like chaperone)
- VIPAS39 (VPS33B interacting protein, apical-basolateral polarity regulator, spe-39 homolog)
- YJU2 (YJU2 splicing factor homolog)

Set: CPC014 HEPG2 6H-axon1408-10.0
